TTLL3
Homo sapiens, Harmonizome dataset CM4AI KOLF21J CRISPRi Gene Perturbation Atlas

tubulin tyrosine ligase-like family member 3.  (NCBI Entrez Gene Database, 26140)

Set type: gene perturbation
Association: gene-gene perturbation associations by differential expression of gene A following perturbation of gene B
Measurement: gene expression by RNA-seq

Increased expression (217):
GALR3, DLL4, GSC2, CRYBA4, RIPK4, C1QTNF8, KIAA1210, C11orf87, APOH, TSPAN8, CA1, PNMA8B, HSPA1L, ADAM12, PDE6C, CAMK2A, TMC2, CLEC2L, FMO3, NCF4, CYP4A11, SOX14, HTR6, LAX1, NAPSA,
LRRD1, EPPIN, TRIM15, NANOS3, STEAP4, SPINK4, PAX3, NCKAP1L, TUBB1, HMX3, KLLN, LGALS2, PTGS2, ATOH8, HLA-DRB5, SPINK14, LONRF3, NUDT18, CX3CR1, SLC28A3, PARM1, BIRC3, FAM221B, GFI1, C19orf67,
DIRAS2, LOC105378220, SPATA31G1, VSIR, IRAG2, DEFB108B, PTH1R, ROPN1L, CLDN14, LOC124900192, TREX2, TBXT, SPEM2, GARIN6, ZC3H11C, FOXL3, LINC02798, LOC124903372, SMIM45, C20orf204, GLYATL1B, TMEM225B, SAG, FOXC2, SLAMF1,
ADGRG1, NHLRC4, HAPLN2, IL31RA, SNX20, ARL5C, PLVAP, TBX3, PIWIL3, CCR3, ZNF441, TAF1L, SDR16C5, SYT15, RNF183, ZAR1L, VCX3A, RGS21, AGTR1, TMEM132C, OR2F1, KLHL6, CTAGE15, CDC20B, AGAP2,
CTSO, KCNK3, LRRC43, FNDC8, ITGBL1, EBF3, FAT2, MRPS17, QRFP, PYHIN1, CHIT1, BTNL8, CXCR6, SMIM17, CCL14, PCDHGA3, C22orf42, PPP1R14D, HUS1B, KCNV1, LY96, FGG, SH3BGRL, ARL13A, TF,
RBM24, ERICH6B, ANKRD55, PPIF, HMGB4, LRRC32, ROS1, ESPNL, FKBP1C, SNTN, PPP1R3C, PF4V1, NPY2R, MMEL1, IL33, CLEC2A, CD3D, CD22, FXYD3, FAM81B, SIDT1, ART4, SERPINB8, EPHB3, PLEKHS1,
HS3ST6, FAIM2, MAGEB17, BOLL, ERVV-1, FOXF1, TRPM8, POTEF, NUTM2A, KLHDC1, ABLIM3, HEMGN, CDC42, MCCC2, CFAP54, SLC67A1, FAM229A, POLRMT, KEL, LRATD2, RAB15, MRPS18C, CABLES2, C1orf198, FSD1L,
JMJD7, TAF1D, EEA1, CRACDL, LSM6, ZNF765, COA7, MTCL1, PLD2, CHEK1, ZNF358, ATM, MGAT4B, ECT2L, PTPRK, TMEM231, NOTCH3, FBXO31, FLRT2, RAP1GAP2, TTLL9, ZNF582, UCKL1, SUSD4, SLC5A12,
ZNF711, HOMER2, SUGP2, COQ8A, CASK, SOCS2, RINT1, PABPC4, P2RX4, RSPO4, TMEM14C, PTBP3, FNTA, CFAP298, COA5, RAPGEF5, ACACA

Decreased expression (87):
- AFG2A (AAA ATPase AFG2A)
- TOX (thymocyte selection associated high mobility group box)
- TGFBR3L (transforming growth factor beta receptor 3 like)
- CFAP90 (cilia and flagella associated protein 90)
- PMEPA1 (prostate transmembrane protein, androgen induced 1)
- MRPL23 (mitochondrial ribosomal protein L23)
- ZNF696 (zinc finger protein 696)
- TIGD6 (tigger transposable element derived 6)
- SERPINF2 (serpin family F member 2)
- RSPH6A (radial spoke head 6 homolog A)
- ATG9B (autophagy related 9B)
- YWHAZ (tyrosine 3-monooxygenase/tryptophan 5-monooxygenase activation protein zeta)
- AGBL5 (AGBL carboxypeptidase 5)
- SMC4 (structural maintenance of chromosomes 4)
- GOLT1B (golgi transport 1B)
- P2RY2 (purinergic receptor P2Y2)
- DCST1 (DC-STAMP domain containing 1)
- CES3 (carboxylesterase 3)
- THSD7A (thrombospondin type 1 domain containing 7A)
- NR1I3 (nuclear receptor subfamily 1 group I member 3)
- C6orf118 (chromosome 6 open reading frame 118)
- HES4 (hes family bHLH transcription factor 4)
- TMEM229A (transmembrane protein 229A)
- LIX1 (limb and CNS expressed 1)
- ARSI (arylsulfatase family member I)
- ZNF648 (zinc finger protein 648)
- HTRA4 (HtrA serine peptidase 4)
- SCIN (scinderin)
- SLC11A1 (solute carrier family 11 member 1)
- KLK14 (kallikrein related peptidase 14)
- ITGA11 (integrin subunit alpha 11)
- ANKRD53 (ankyrin repeat domain 53)
- ATP10B (ATPase phospholipid transporting 10B (putative))
- CISH (cytokine inducible SH2 containing protein)
- CLUL1 (clusterin like 1)
- EIF4E1B (eukaryotic translation initiation factor 4E family member 1B)
- MGAM (maltase-glucoamylase)
- GSDMA (gasdermin A)
- FZD5 (frizzled class receptor 5)
- PNMA8C (PNMA family member 8C)
- KCNH3 (potassium voltage-gated channel subfamily H member 3)
- LOC124902436 (talanin)
- FYB2 (FYN binding protein 2)
- TMOD4 (tropomodulin 4)
- SUN3 (Sad1 and UNC84 domain containing 3)
- IQGAP1 (IQ motif containing GTPase activating protein 1)
- SCT (secretin)
- GPR20 (G protein-coupled receptor 20)
- AKAP3 (A-kinase anchoring protein 3)
- EIF3B (eukaryotic translation initiation factor 3 subunit B)
- AIRIM (AFG2 interacting ribosome maturation factor)
- ANKRD31 (ankyrin repeat domain 31)
- DNAJC9 (DnaJ heat shock protein family (Hsp40) member C9)
- ADCY7 (adenylate cyclase 7)
- CATSPERQ (catsper channel auxiliary subunit theta)
- FIGN (fidgetin, microtubule severing factor)
- AZU1 (azurocidin 1)
- CACNA1F (calcium voltage-gated channel subunit alpha1 F)
- SOX7 (SRY-box transcription factor 7)
- MERTK (MER proto-oncogene, tyrosine kinase)
- NCBP2 (nuclear cap binding protein subunit 2)
- NAALAD2 (N-acetylated alpha-linked acidic dipeptidase 2)
- SERPINH1 (serpin family H member 1)
- RIMS1 (regulating synaptic membrane exocytosis 1)
- TRIM68 (tripartite motif containing 68)
- STOX2 (storkhead box 2)
- DBP (D-box binding PAR bZIP transcription factor)
- CCDC13 (coiled-coil domain containing 13)
- VARS1 (valyl-tRNA synthetase 1)
- CTNNA3 (catenin alpha 3)
- FIBCD1 (fibrinogen C domain containing 1)
- SCART1 (scavenger receptor family member expressed on T cells 1)
- STIMATE (STIM activating enhancer)
- ISOC2 (isochorismatase domain containing 2)
- CHAC1 (ChaC glutathione specific gamma-glutamylcyclotransferase 1)
- APOBEC3F (apolipoprotein B mRNA editing enzyme catalytic subunit 3F)
- MATN4 (matrilin 4)
- NFE2L2 (NFE2 like bZIP transcription factor 2)
- IRAK2 (interleukin 1 receptor associated kinase 2)
- PPM1K (protein phosphatase, Mg2+/Mn2+ dependent 1K)
- SMC3 (structural maintenance of chromosomes 3)
- CWC22 (CWC22 spliceosome associated protein)
- SLC44A4 (solute carrier family 44 member 4)
- EGF (epidermal growth factor)
- RPS24 (ribosomal protein S24)
- GART (phosphoribosylglycinamide formyltransferase, phosphoribosylglycinamide synthetase, phosphoribosylaminoimidazole synthetase)
- VBP1 (VHL binding protein 1)
